Screen: Increased/decreased resistance to virus in Huh-7.5, Virus: HCoV-NL63 (Human coronavirus NL63) 0.01 MOI
Species: Homo sapiens
Database: BioGRID ORCS
Description: KO of genes with a positive z-score show enriched sgRNA levels in the presence of HCoV-NL63, suggesting loss of the gene confers resistance against viral-induced cell death|KO of genes with a negative z-score show depleted sgRNA levels in the presence of HCoV-NL63, suggesting loss of the gene sensitizes cells to viral-induced cell death
Cells: Huh-7.5 (Huh-7 Cell)
Setup: Virus Exposure, 14 Days, Virus: HCoV-NL63 (Human coronavirus NL63) 0.01 MOI
Phenotype: response to virus
Library: SARS-CoV-2 interactome targeted library (CRISPRn, knockout, Cas9)
Format: Pool, positive and negative selection
Genes scored: 395
Analysis: MAGeCK-MLE
Study: Hoffmann HH (2020), PMID 33357464

Hits (31):
- CSDE1 (cold shock domain containing E1): Z-score 4.4
- EMC1 (ER membrane protein complex subunit 1): Z-score 4.33
- BRD4 (bromodomain containing 4): Z-score 3.76
- PABPC1 (poly(A) binding protein cytoplasmic 1): Z-score 3.01
- GNG5 (G protein subunit gamma 5): Z-score 2.7
- HECTD1 (HECT domain E3 ubiquitin protein ligase 1): Z-score 2.64
- ALG5 (ALG5 dolichyl-phosphate beta-glucosyltransferase): Z-score 2.62
- SCAP (SREBF chaperone): Z-score 2.51
- RAB7A (RAB7A, member RAS oncogene family): Z-score 2.36
- NPC2 (NPC intracellular cholesterol transporter 2): Z-score 2.29
- TUBGCP2 (tubulin gamma complex component 2): Z-score 2.13
- TSLIG3A (tRNA splicing ligase complex subunit 3A): Z-score 2.13
- WASHC4 (WASH complex subunit 4): Z-score 1.91
- RAB10 (RAB10, member RAS oncogene family): Z-score 1.6
- SBNO1 (strawberry notch homolog 1): Z-score 1.11
- PITRM1 (pitrilysin metallopeptidase 1): Z-score -1.27
- TARS2 (threonyl-tRNA synthetase 2, mitochondrial): Z-score -1.27
- NARS2 (asparaginyl-tRNA synthetase 2, mitochondrial): Z-score -1.59
- CNTRL (centriolin): Z-score -1.69
- NUTF2 (nuclear transport factor 2): Z-score -1.75
- MARK2 (microtubule affinity regulating kinase 2): Z-score -2.38
- NDUFAF1 (NADH:ubiquinone oxidoreductase complex assembly factor 1): Z-score -2.39
- EIF4H (eukaryotic translation initiation factor 4H): Z-score -2.5
- MRPS25 (mitochondrial ribosomal protein S25): Z-score -2.51
- LARP7 (La ribonucleoprotein 7, transcriptional regulator): Z-score -2.6
- MRPS2 (mitochondrial ribosomal protein S2): Z-score -2.82
- AP2M1 (adaptor related protein complex 2 subunit mu 1): Z-score -3.63
- ELOB (elongin B): Z-score -3.83
- BCS1L (BCS1 ubiquinol-cytochrome c reductase complex chaperone): Z-score -4.22
- MIB1 (MIB E3 ubiquitin protein ligase 1): Z-score -6.27
- DCAF7 (DDB1 and CUL4 associated factor 7): Z-score -7.15
